pancreatic cancer DOID-1793 human GSE16515 sample 475
Homo sapiens, Enrichr library Disease Perturbations from GEO

Study: GSE16515
Set type: genes differentially expressed in disease samples or models against controls
Resource: http://www.ncbi.nlm.nih.gov/geo/

Up-regulated or higher (376):
LTA4H, COL1A1, UFC1, MIR1244-3, CTSE, PPT1, H3-3B, INAVA, PLS3, AGR2, ATP5F1B, TGFBI, CLIC1, CDH1, TSPAN8, MMP7, PKM, PTMA, SOX9, LAP3, HNRNPA1P10, PSMB4, ITGAV, SNRPD2, PABPC3,
CAPNS1, DEFB1, CAP1, H2BC12, FDCSP, CDK2AP1, NACA, PRSS1, S100A6, RAC1, RPL19, YWHAZ, RPLP0P6, HLA-E, IGFBP3, CXCL14, KRT8, GAS5, CLDN18, GALNT3, HSP90AB1, ALOX5AP, IFI44L, COL5A2, MYL12A,
ENO1, CD24, EPCAM, LGALS3, IFIT3, FBL, ZFP36, LUM, LSR, GABRP, TFF2, ANXA1, ANXA10, ANXA2, CMPK2, TM4SF4, S100A11, CEACAM6, TSPAN13, PLAC8, RPL41, NPTN, CTHRC1, RPS3, TMC5,
TUBB, PLAT, SULF1, ISG15, RPL8, NT5C3A, IGFBP7, RAN, TPI1, CAPG, ACTR3, OCIAD2, MARCKSL1, GAPDH, SOD1, DCAF6, DYNLL1, DUOX2, PPA1, FHL2, HSP90B1, S100P, MAL2, RPL31, ACTA2,
NPM1, PABPC1, PTTG1IP, ANXA8, DYNLT1, RACK1, VIM, HSP90AA1, DHRS9, SAT1, RPS16, IFITM1, CDK4, PLAU, KRT19, MRFAP1, TUBA1B, LDHA, MT-CO2, RPS25, CXCL8, RPLP0, FOXQ1, COL1A2, CEACAM5,
PLSCR1, HSPA8, AGR3, ARL6IP1, RPS11, ANXA2P2, LOC728825, PGAM1, COL12A1, IFIT1, HLA-J, SNRPG, HLA-C, SUMO2, HLA-B, TACSTD2, DNER, SLPI, RPS15, KLF5, HSPA1B, MXRA5, VCAN, TNFRSF21, C12orf75,
CXCL5, RPL37A, DKK1, ADAR, SSR2, ADAM9, IGF2, CELA2A, CFL1, AMY1A, HLA-F, REG4, VDAC2, LGALS3BP, PSMA6, SLC6A14, ALDOA, ANXA5, HSPA1A, GOLM1, NQO1, ODC1, ACTN4, COX6B1, IFITM3,
AMIGO2, PGK1, ITM2B, PROM1, MLPH, ACTB, S100A16, RNF128, TBCA, LOC100505937, H2AZ1, ANXA3, RPL13A, UBD, KRT17, CCT2, ZFAS1, MYL12B, MUCL3, HSPA5, RPS20, TNFSF10, CEBPB, CAPN2, HSPE1,
INHBA, TSPAN1, GCNT3, HLA-A, EZR, MT-CO1, GRN, RNASET2, CSTB, ASS1, RPN2, RTN4, IFI27, GC, SDR16C5, PPIA, CCL20, FN1, EIF4A1, RPS19, RPS26, PGC, RAB5IF, PTMAP5, POSTN,
COXFA4, ARPC2, PERP, RAB25, EPS8, SRGN, LGALS4, IFI30, MYOF, TMSB4X, CHCHD2, SPARC, ELF3, TM4SF1, IFITM2, AHR, TMEM123, CD55, CRIP1, RPLP1, GPX1, RPL23A, RPS27, SPINK1, TALDO1,
MSMO1, NET1, CALM2, RPL36, LGALS1, GSTP1, SEC61G, UBC, AEBP1, SPP1, BHLHE40, GPX2, ARF4, REG3G, PPY, ITGB1, MIF, MYL6, CPB1, BTF3, TSPO, SKP1, TUBA1C, PDZK1IP1, RPL28,
ARPC3, HSPD1, BZW1, DBI, LCN2, SMIM15, COL11A1, MMADHC, CD63, STAT1, LAPTM4B, CTSB, C19orf33, HNRNPA3, PNLIP, MT-ND4, MUC1, FAT1, FTL, IFI6, GJB2, RPL37, TM9SF2, FTH1P5, TCN1,
B2M, GPRC5A, RPS21, FXYD3, ITGA2, S100A4, TRIM29, RPL39, PSMD8, LAPTM4A, NME7, PTGES3, SPINK4, CLPS, COX6C, TAGLN2, SERINC5, F3, CTSH, KRT18, MT-ATP6, YBX1, IER2, ARPC1B, SERPINA1,
S100A10, ATP1B1, HMGB1, COL10A1, ACTG1, FTH1, SPINT2, HLA-G, SH3BGRL3, PSCA, RPS23, MX1, GBP3, SFN, ATP5F1E, KPNA2, GNG5, H3P6, CCT3, SRP9, F11R, TFF1, TMBIM1, LYZ, PRDX1,
YWHAB, COXFA4L3, SLC40A1, TMSB10, PAPSS1, HDAC1, THBS2, COL3A1, PFN1, SRP14, GREM1, SELENOF, OLFM4, SDC4, RPL30, CYSTM1, ID1, AKR1C3, UQCRH, YWHAG, ANXA4, TIMP1, TXN, CPA1, RPS24,
NME1-NME2

Down-regulated or lower (224):
IGLV1-36 S100G C3 BNIP3 NOP53 CYAT1 PEBP1 ADA PABPC4 MT1E APOA4 DLK1 IGLV2-23 ABAT PTX3 SYCN ANPEP MGP MT1HL1 KCTD12 PRSS3 BEX3 RPL7 CLCA1 EEF1G
SYBU PLIN2 ATP5F1A CEBPD HERPUD1 LCT SERPINI2 KLK1 FKBP11 TMPRSS15 HLA-DRB1 CYBRD1 IGK MAFB FOLH1 PLA2G1B ERP27 SCG2 LOC100290036 LOC100505584 SCG5 UBB RPL4 INS NCOA4
RPS3A CLU EPHX1 MT-ND2 CYB5A RPS29 SLC4A4 IGKC AKR1B10 TXNDC5 TMED6 LPL CEL CELP KRT20 IGKV1OR2-108 PTGDS CCNG1 IGHV3-48 APOB IGHG4 SMIM24 ALB IGKV4-1 PNLIPRP2
COL6A3 MT1G HEBP1 TM4SF20 SPARCL1 RPL17 RPL21 RPS5 CUZD1 PLTP CELA2B ALDOB HBA1 TMT1A CFD PDCD4 SLC25A6 TMEM97 IAPP MT-ND3 LGALS2 P4HB RPL32 RPL7A CXCL6
JCHAIN ADH1B GPX3 TTR MT1F PRDX4 GSTA1 CCDC80 MT1H NUCB2 SERPINF1 RPL34 MT1M CFC1 XBP1 IGLL3P ACSL1 APOA1 GCG SI HLA-DRB3 ADIPOQ RNASE1 FABP1 SLC26A3
RPS4X ADH1C GATM RPL35 OAT FGL1 MFAP4 GOLGA8H REG1B IGHG2 FABP4 PCK1 CTRL CPE DEFA5 FHL1 RGS2 SRPX PBLD MT2A C7 REG1A SST LDHB RARRES2
IGFBP4 PDIA2 PLA2G2A FOLR1 CPA2 F13A1 IGFBP2 UGT2B17 SPCS1 GJA1 PCK2 DDIT4 AQP8 CYP1B1 PLPP1 MALAT1 PDK4 ALDH1A1 ADAMTS1 IFT20 IGLV2-11 RPL5 LOC652493 SLC25A5 SSR4
CHRDL1 SAA2 IGL MTTP PPP1CC MLIP ACE2 RPS13 DEFA6 GP2 GBA3 PRSS3P2 NIBAN1 CTRC IMPA2 MT1X RPS17 EIF3L C3orf85 RBP2 SLC43A1 ADIRF TPST2 RPL29 EEF1A1
IGHV1-69 IGF1 RPS4Y1 RPL3 ACTG2 DCN HBB PNLIPRP1 AZGP1 REG3A SFRP2 ADAMDEC1 TOMM7 SGK1 CELA3B CXCL12 CES2 BTG2 NUPR1 FKBP5 FAM3B PTGER4 SELENOP CHGA
